CPC009 HA1E 6H-thiothixene-10.0
Homo sapiens, Enrichr library LINCS L1000 Chem Pert

Set type: genes differentially expressed after treatment with a drug or compound
Resource: https://clue.io/

Up-regulated or higher (46):
HTR5A, CHRDL1, GNAI2, TAFAZZIN, LRFN4, HHLA1, TAPBPL, NOTCH1, KRT4, GNG5, KBTBD11, PPFIBP2, SLC27A3, IFT122, XRCC4, NR0B2, NR0B1, TGFB2, PRPF18, CPNE6, GCLC, GYS1, HUS1, PLPBP, L1CAM,
ZNF493, PPIA, DSG2, EPOR, TJAP1, PIGC, MLEC, PTK2B, ITGB1BP1, PTMA, HSPA1L, NTRK2, RAF1, SMC1A, CBLL1, FBXO9, ANK2, UBR7, CHAC1, GNB5, KCNJ12

Down-regulated or lower (36):
- ABCC6 (ATP binding cassette subfamily C member 6)
- ACTL8 (actin like 8)
- AKR1C1 (aldo-keto reductase family 1 member C1)
- ARF1 (ARF GTPase 1)
- ARID5B (AT-rich interaction domain 5B)
- ASIC2 (acid sensing ion channel subunit 2)
- ATG9A (autophagy related 9A)
- ATXN7L1 (ataxin 7 like 1)
- BLVRA (biliverdin reductase A)
- BRD4 (bromodomain containing 4)
- C11orf71 (chromosome 11 open reading frame 71)
- CADM4 (cell adhesion molecule 4)
- CALM1 (calmodulin 1)
- CASP2 (caspase 2)
- CAV1 (caveolin 1)
- CCDC33 (coiled-coil domain containing 33)
- CCL18 (C-C motif chemokine ligand 18)
- CD40 (CD40 molecule)
- CDKN2D (cyclin dependent kinase inhibitor 2D)
- CENPS (centromere protein S)
- CEP85 (centrosomal protein 85)
- CHD7 (chromodomain helicase DNA binding protein 7)
- CIB2 (calcium and integrin binding family member 2)
- COPE (coat protein complex I subunit epsilon)
- CREB3L1 (cAMP responsive element binding protein 3 like 1)
- CTTN (cortactin)
- FEZ2 (fasciculation and elongation protein zeta 2)
- FMO2 (flavin containing dimethylaniline monoxygenase 2)
- GM2A (ganglioside GM2 activator)
- GP2 (glycoprotein 2)
- IKBKE (inhibitor of nuclear factor kappa B kinase subunit epsilon)
- NOP14-AS1 (NOP14 antisense RNA 1)
- PPP1R17 (protein phosphatase 1 regulatory subunit 17)
- RAI14 (retinoic acid induced 14)
- REX1BD (required for excision 1-B domain containing)
- TMCO1 (transmembrane and coiled-coil domains 1)
